Organism: Homo sapiens
Source: Enrichr library LINCS L1000 Chem Pert
Set type: genes differentially expressed after treatment with a drug or compound
Resource: https://clue.io/

Up-regulated or higher (148):
IDS, HPGD, MTSS1, PCP4, ARG2, VAV3, C14orf132, GLS, SLC38A1, PIK3R3, KLHL24, ZNF277, ST6GALNAC2, GLUL, PTGER4, AHNAK2, CHI3L1, SH3BGRL, PNRC1, DHCR7, NQO2, ASPN, SQLE, PRODH, N4BP2L1,
CLEC2B, TPP1, FADS1, GABARAPL1, ADA, RARRES2, ROBO1, CXADR, EFNA1, PRKCQ, HMGCS1, HMGCR, LMO3, MNDA, C1RL, MAOA, ITM2C, ERBB4, STAP2, TFPI, S100A8, CCNG2, PERP, SORL1, FDFT1,
PROS1, FADS2, SLC67A1, BLNK, CFB, SERPINA1, PLAAT4, F13A1, RCBTB2, CDC25B, PTPN13, CREB1, COL11A1, ACAT2, EPHX1, F12, FDPS, FAS, LPAR6, SOD2, CA11, NDRG1, YPEL5, ARHGEF3, HMOX1,
ANXA4, CLIC5, TKT, F11R, FHL1, HSD17B11, SPON1, ANKRD10, MKNK1, MME, RNF130, SERPINF1, STXBP2, HLA-DQA1, FOXO4, NEU1, FGFR2, MSMO1, ABCC3, SOX4, TMEM97, SFXN3, HOXD1, CSF1R, NUPR1,
RRAGD, DPP4, FBLN1, PLA2G2A, TSC22D3, FCER1A, SULT1A1, INSIG1, PYCARD, GPNMB, COBLL1, BCL11A, TPD52L1, TRIB3, KCNS3, CELF2, XIST, CLEC7A, CEBPD, SLC27A2, SC5D, SH3YL1, FABP6, SCD, DIAPH2,
CTBP2, RAB29, STON1, FABP1, ADIRF, KRT20, PHYH, MAF, ST6GAL1, ASS1, DENND1B, FZD5, FRY, SLCO4C1, PLCB1, VAT1, SLC1A1, MAN1A1, PPL, CD9, TSPAN7, TYROBP, SELENOP

Down-regulated or lower (80):
CDC25A RCAN1 SRM CDK1 SERPINE1 TNC MCM2 FHL2 NAV3 MT2A MYBL1 SACS GLIPR1 POLE2 DTL NES CDC42 MT1H CSE1L CDC6 CENPU FABP5 CDC20 SUV39H1 TYMS
COL6A3 DNMBP GBP1 KIF18B XBP1 MICAL2 MCM3 MCM10 LAMA3 CTPS1 TFF1 CCNE2 TNFRSF12A PYCR1 EIF5A DKK1 FKBP11 CDCA8 TUBG1 FOSL1 ZBTB38 RGS4 AKAP12 PFAS WDR1
MT1HL1 MYCBP KRT17 DLC1 PCNA MELK PHLDA1 VOPP1 RRM2 IER3 SLC16A3 MUC5AC UBR4 UAP1 MARCKS TM4SF1 CCN1 PBK MAFF TNFAIP3 ZWINT CNN3 COL5A1 PLOD2 UBE2C
CCND1 GSTM3 F3 MCM5 AKR7A2

Gene set: LJP006 HS578T 24H-nintedanib-10
